Organism: Homo sapiens
Source: Harmonizome dataset LINCS L1000 CMAP CRISPR Knockout Consensus Signatures
Set type: gene perturbation
Association: gene-gene associations by differential expression of gene A following perturbation of gene B
Measurement: gene expression by L1000 assay

Increased expression (250):
TACSTD2, LTF, S100A9, S100A8, CSGALNACT1, ANXA3, EREG, S100A12, NCF2, LCN2, SOX9, EIF1AY, HERPUD1, PLBD1, EGR1, S100A7, BMP4, CLU, CYBB, RNF167, CHST15, SLPI, ALCAM, DNAJA3, LAMC2,
TGM2, COCH, HBB, CSTA, S100P, KRT6A, KLK10, RPS4Y1, SRGN, DRC9, MNDA, C5AR1, FAM171A1, ZBED2, ID4, SPRR1B, KDM5D, GATM, FCN1, CLCA2, SLC4A1, OLFM4, DNAJB9, EIF5A, RRAGD,
CTSS, NRN1, AKAP12, RNASE6, JCHAIN, FOSB, CAV2, SEMA3C, GPRC5A, DEFB1, CYTH1, RGCC, CEACAM6, COBLL1, CASP2, CTSH, NCOA3, ACP3, DKK3, ACP5, MICAL2, VCAN, BTG2, LY75, TTC3,
PDZK1IP1, PDP1, ENTPD1, ALOX5, MPO, KRT7, KLK6, AQP1, NMU, GALNT1, AK4, SAT1, SLC16A1, JAG1, SIK1, TSPYL5, NFAT5, NEBL, PPL, GCA, HBD, RDX, LAMP3, PHLDA1, S100A2,
MYH10, ARHGEF3, GPR137B, FIS1, GLIPR1, TM6SF1, FEZ1, IL1RN, PDGFC, MET, TNFSF10, BMAL2, KRT6B, PEA15, CSRP3, NT5E, STOM, RNPS1, CFI, FGR, PI3, KRT23, KIF5C, BAMBI, HCP5,
PALLD, DCUN1D4, AHSP, FOXC1, KRCC1, LTBP1, ENC1, BCL2A1, CLEC5A, THEMIS2, BMI1, PDE4B, FPR1, PMEPA1, SCEL, AUTS2, CEACAM8, ZBTB18, PTPRO, CAV1, FAM107A, RNF144A, PSTPIP2, DSC2, HSPH1,
CD9, HTRA1, MSMO1, VWF, FAIM, CSF2RB, EFEMP1, BICC1, WWTR1, CYP1B1, CCL4, CD86, MYO1C, PALMD, IDH2, SERPINB8, NFIB, MARCHF8, TADA2A, CYTIP, PLAU, ALAS2, STC2, AQP9, TPD52L1,
ACTN1, TMEM50B, TACC1, BPI, GRB7, EFNB2, RASSF2, VEGFC, GPRC5B, ZNF274, MYO5A, GIMAP4, GPM6A, FCGR2B, RAD23B, HLA-DQA1, BIRC3, NMRK1, ENPP4, SPARC, KCNN4, CTSB, MAF, SFRP1, SIAH2,
PFKP, ODC1, ITGAM, CD59, CLEC4A, ST6GAL1, GYG1, MAPK1IP1L, KPNA4, ERGIC2, ATXN1, TAL1, PCP4, P2RY13, HCLS1, DEFA4, CENPU, RAB23, BBX, CETN2, ZFP36L2, SRPK2, RNF187, DACH1, GARRE1,
AKT3, MAFB, MMP12, KRT5, H2AC6, EGR2, MMP7, NUDT4, TRIM38, POU2AF1, DDX10, ALDH5A1, SMS, SH3BGR, TARP, FOSL2, CST7, RNASE1, TUBA4A, SERPINB9, MTMR4, CD53, GALNT3, ZFP36L1, SIRT3

Decreased expression (250):
SPRED2, CHAC1, MBOAT7, ASS1, LGALS3BP, XIC, SPRY4, TIMM22, NPTX2, BEX1, PCSK1, TFF1, ADGRG2, HOXC6, PLA2G2A, CXCL14, CNPY3, SERPINF1, LY6E, LGALS13, HSPB1, DNAJC12, MEN1, CD320, TENT5A,
APOD, CGA, SPRY1, SPINK1, MUC2, MAP7, THBS4, SPRY2, FCGBP, SDC2, FASN, ENPP1, ACAT2, HSD17B2, ACSL5, ABCD3, ECM1, DCHS1, KCNE4, GAL, OLFM1, NEFM, HPGD, RETREG1, CITED1,
TUBB2B, CRABP2, S100A4, HOXD1, NAT1, HOXB6, ISYNA1, RET, VAMP1, CLCA1, SLC38A1, REG1A, CTH, KRT20, LGALS4, MRPS30, TFF3, GLA, AKR1C2, ETV5, SIGIRR, E2F2, SPINK4, PDHX, CHGA,
CACNA2D2, L1CAM, ETFB, PLPP2, PDGFD, ITM2C, RGS16, EEF1A2, IRX5, SLC25A6, TSPAN13, CLEC2B, ISG15, SCGB2A1, HOXB2, SNHG14, GCH1, RGS5, HAMP, EDN3, HS2ST1, SGCG, LPCAT1, ACAA2, POLR2I,
ZG16, SEZ6L2, GPA33, UBE2S, CALB2, KRT8, TIMP1, STS, MIA, KIF1A, GUCA2A, PLK1, ADCY1, AQP8, MX2, CREB3L1, P3H1, SLC75A1, HSPB8, OLFML3, AKR1C1, MAGEA12, SLC25A1, MEOX2, CHPF,
MEIS1, PTTG1, LDOC1, PXDN, GNA11, SPATA20, MBL2, SPINK2, COL15A1, FZD2, MEP1A, DKFZP586I1420, PON3, GAS1, IL1RAP, NEFH, POLR2E, FAM13A, AGR2, LGALS1, SLC35G2, TDO2, TMEM126B, PTP4A3, SMARCB1,
AGPAT2, ETV4, PLXDC1, LAMP5, SCG5, NVL, TXN, PAFAH1B3, G6PC3, SMPDL3A, EPB41L3, CLCA4, ANKRD10, DYNC1LI2, LTBP4, RTN2, GCG, COX6C, MFAP2, NMNAT2, CALCA, CDKN2C, SLC2A6, FABP5, REG1B,
COL2A1, HDAC1, CTSE, CYB5A, GPC3, ADGRF5, HMG20B, CHST1, PODXL2, UGT2A3, HOXC10, SLC12A7, NDUFB4, VIL1, MAOA, ERBB3, MYG1, DYNLL1, SRM, ANGPT1, GUCA2B, NAT2, OAZ1, ARTN, SSBP2,
RNF24, HMGB3, NKX2-2, DGAT1, SCGN, ASPH, KBTBD11, GOT1, BCAT2, EPS8, TTR, FABP1, GPX4, KCNN2, SPON2, C2CD5, SOX10, AURKB, GNMT, ENPEP, TIMM17B, A2M, PLCH1, CAMK2B, NID2,
ANKRD40CL, NRXN1, COL16A1, LSM5, C4BPB, SKP2, MATN2, NECTIN3, PLEKHM1, IGSF1, CACNA1A, PRODH, SEPTIN10, PCK1, HOXB5, FRS2, RNF128, SULT1A2, TENT4A, TENM3, PDGFRL, STK10, RAB4B, CHGB, RRAGA

Gene list: ARIH1
ariadne RBR E3 ubiquitin protein ligase 1.  (NCBI Entrez Gene Database, 25820)
Link: https://ncbi.nlm.nih.gov/gene/25820
